Organism: Mus musculus
Source: Enrichr library SysMyo Muscle Gene Sets
Set type: genes differentially expressed in disease samples or models against controls
Resource: http://sys-myo.rhcloud.com/

Down-regulated or lower (27):
Asb2 Bmal1 C1qtnf12 Ca4 Col15a1 Col3a1 Col4a3 Col4a4 Col4a5 Col5a1 Col5a2 Fbln7 Fbn1 Gpr27 Hpgd Igdcc4 Kcna2 Lrp11 Pkp4 Ppp1r3c Prkcd Rcan1 Sh3bp5 Slc16a9 Slc43a1
Tcf7l1 Timp4

Gene set: MGS1466 Murine skel muscle 1p5mpkg prednisolone v WT E-MTAB-1765
Study: E-MTAB-1765
